Set: Tiotropium
Species: Homo sapiens
Database: Enrichr library LINCS L1000 Chem Pert Consensus Sigs
Set type: genes differentially expressed after treatment with a drug or compound
Resource: https://maayanlab.cloud/sigcom-lincs/#/Download

Up-regulated or higher (244):
ACAA1, ACKR3, ADD3, ADK, ADRB2, AHR, AK1, ALDH8A1, ANGPT1, ANXA10, ANXA6, APBB2, APOA1, APOA2, AQP3, ARF4, ARG1, ARHGAP22, ASS1, ASTN2, ATF3, ATP11B, B4GALT3, BAALC, BEX3,
BIN1, BNC2, BTBD1, C1RL, CAVIN3, CBX3, CCDC86, CCL4, CCNB1IP1, CD40, CD69, CD83, CDC37L1, CFB, CHST12, CKAP4, CLTB, COBLL1, COL10A1, COL11A1, COL4A5, COL6A2, COPS7A, COX5A, CRABP2,
CSTA, CXCL8, CYCS, CYP4B1, DCN, DDB1, DDX21, DEGS1, DHFR, DIPK1A, DLK1, DLST, DOK5, DTX4, DUSP1, ECHDC2, ECM2, EFEMP1, EIF5A, EMP3, ENO3, EPHA3, EPYC, EREG, ETS2,
F2RL1, FAF2, FAIM2, FCN1, FMO3, FOSB, FOSL2, FOXF2, FPR1, FST, GABRE, GALNT3, GANAB, GAS6, GATA6, GDF15, GGCX, GGH, GOT1, GPR183, GSTZ1, GUCY1B1, GZMA, HBD, HIGD2A,
HLA-DQA1, HLX, HMBS, IFITM3, IL11, IL13RA2, IL1RN, IL6, ISL1, ITGBL1, JUNB, KAZN, KDELR3, KHDRBS3, KIF1A, KLF2, KLF4, KRT13, KRT7, LAMC1, LIMCH1, LMO4, LSM5, LYST, MAMLD1,
MAP7, MAPKAPK5, MAPT, MB, MBP, MGST3, MID1IP1, MOCOS, MORC4, MPC2, MPZL2, MXRA5, MYO1B, NAT10, NDFIP1, NDUFA9, NECAP1, NEFH, NGRN, NID2, NLRP2, NPRL2, NR1H2, NR3C1, NR4A1,
NR4A2, NR4A3, NSD2, NT5E, NUSAP1, NVL, ODC1, ORM1, OSBPL3, OSR2, OXA1L, PAMR1, PARP8, PBK, PDGFRA, PEA15, PER1, PHKA1, PHKG2, PI3, PITX1, PLA2G2A, PLEKHA1, PON3, PPIF,
PPOX, PPP1R15A, PRC1, PRDX2, PROM1, PRPF19, PRPF4, PRPS1, PRR15L, PSD3, PTGES, PTP4A2, PTX3, RAD23B, RAP1GAP2, RASSF1, RCAN2, RGCC, RHOB, RHOBTB3, RHOD, RIOX2, RRM2, RRS1, RUNX1,
S100A10, SELENBP1, SERPIND1, SGCD, SHB, SLCO3A1, SLPI, SPON2, STEAP3, STK10, STMN2, SUCO, SUSD4, TACSTD2, TAGLN2, TARBP1, TBXA2R, TCL1A, TFAP2C, TFRC, THBD, TMED3, TMED9, TMEM9B, TMX2,
TOMM20, TRAF4, TSPAN4, TTC17, TUBB, TUBB6, TUFT1, USP3, UST, VNN1, WFDC2, YBX3, ZEB1, ZFP36L2, ZNF239, ZNF331, ZNF394, ZNF44, ZNF586

Down-regulated or lower (248):
ACAA2 ACAT2 ACKR1 ACSL1 ADAM9 AGR2 AKR1C1 AKR1C3 AMIGO2 APOD AQP1 ARID4B ARL4A ASCL1 ASPH ATP6V1D BACE2 BEX1 BGN BHLHE41 BMP6 BPTF BST2 C7 CALB1
CAMK2N1 CAPG CASP10 CCL19 CCL20 CCL21 CCN2 CCNG2 CD200 CD36 CD38 CD93 CEACAM1 CEACAM5 CHGB CLIC5 CLIP3 CNDP2 COA3 COL2A1 CRLF1 CRNKL1 CSF2RB CSRP2 CTSA
CTSC CTSG CX3CL1 CXCL13 CXCL14 CYBC1 CYFIP2 CYP1B1 CYP27B1 CYTL1 DDHD2 DDX42 DIXDC1 DNAJB6 DNM1L DPEP1 DYNC1LI2 DYNLT3 EAF2 EGF ELF5 ELK3 EPS8 ERG ETNK1
FABP4 FANCL FARP1 FBP1 FGFR1 FSD1 FSTL1 FXYD3 GASK1B GCNT3 GJA1 GLA GNS GPC3 GPRC5B GRAMD2B GRINA HACD2 HEY1 HLA-DMA HLA-DMB HMG20B HNMT HOXB2 HSD17B11
HSD17B4 IARS2 ID4 IGFBP5 IKZF1 IPO13 IRS1 ISG20 ITGAE ITGB4 JADE3 KBTBD11 KCNN4 KDM3A KL KRT17 KRT20 LAMP5 LAP3 LGALS3BP LMO2 LPL LRRC17 LSS LUC7L3
LY86 LYPD1 MAGED1 MALL MAN2A1 MCUB MED13 METTL9 MFSD12 MGLL MGP MICAL2 MLLT11 MRTFB MTUS1 MYH11 MYLK MYO5C MZB1 NDRG1 NEDD9 NES NFATC3 NPHS2 NPTX1
NPY1R NQO2 NRCAM NUDT9 OGFOD3 OLFM1 OSBPL10 P2RX5 P4HTM PAPSS1 PARM1 PCK1 PCNA PDK4 PDZK1 PIK3IP1 PITPNC1 PLAT PLCB1 PLCB4 PLCG2 PLIN2 PLPP2 PLSCR3 POLG2
POSTN POU2AF1 PRPSAP1 PSMC5 PSMD11 PTGER3 PTPRN2 QPCT RAB40B RARRES2 RDH11 REN RGL1 RGS10 RGS13 RGS5 RIT1 S100P SALL1 SASH1 SCD SCGB1D2 SCGB2A2 SEC14L1 SERPINA1
SERPINE2 SFN SFRP1 SIGLEC15 SINHCAF SIRPA SIRT7 SLC12A1 SLC12A7 SLC39A6 SLC6A14 SNCA SP100 SP110 SPOCK1 SRC ST6GALNAC2 STUB1 SWAP70 SYT1 TBC1D16 TBCB TCN2 TEK TENT5A
TFEC TFF1 TFF3 TGIF1 THAP11 TIAM1 TLR4 TMEM131 TMEM176B TP53I3 TRIM22 TSPAN7 TSPAN8 TUBA1A TXNDC9 TXNIP UCHL1 USP7 VDR VWF WIF1 ZBTB38 ZMPSTE24
